# BE-33-IM71_1uM

Organism: Homo sapiens
Source: Harmonizome dataset NIBR DRUG-seq U2OS MoA Box Gene Expression Profiles
Set type: drug perturbation
Association: gene-drug perturbation associations by differential expression of gene following drug perturbation
Measurement: gene expression by RNA-seq

Dose=1uM, 1-Naphthalenecarboxamide, 6-[(2-amino-4-pyrimidinyl)oxy]-N-[4-fluoro-3-(trifluoromethyl)phenyl]-, VEGFR-2 (FLK-1/KDR) Inhibitors targeting KDR (Novartis, 16071550)

Increased expression (7):
- ARF6 (ARF GTPase 6)
- POLR2L (RNA polymerase II, I and III subunit L)
- BUD31 (BUD31 spliceosome associated protein)
- PTCD1 (pentatricopeptide repeat domain 1)
- AP2S1 (adaptor related protein complex 2 subunit sigma 1)
- RPL18A (ribosomal protein L18a)
- OVOL1 (ovo like transcriptional repressor 1)

Decreased expression (2):
RPL36, CLU

Link: https://pubchem.ncbi.nlm.nih.gov/compound/16071550
